Organism: Homo sapiens
Source: Harmonizome dataset NIBR DRUG-seq U2OS MoA Box Gene Expression Profiles
Set type: drug perturbation
Association: gene-drug perturbation associations by differential expression of gene following drug perturbation
Measurement: gene expression by RNA-seq

Decreased expression (1):
TFDP1

Gene list: BE-73-IJ64_0.1uM
Dose=0.1uM, (1-methylcyclopropyl) 4-[[5-[2-oxo-4-[(3S)-pyrrolidin-3-yl]sulfonylpiperazin-1-yl]pyrazin-2-yl]oxymethyl]piperidine-1-carboxylate (Novartis, 57930194)
Link: https://pubchem.ncbi.nlm.nih.gov/compound/57930194
